Compound: picotamide
Species: Homo sapiens
Database: DSigDB
Evidence: expression signature from Connectivity Map microarrays

Down in HL60 cells (2):
SNRPE FBXO11
